BRD-K21680192_mitoxantrone_MCF10A_24_h_3.33_um
Homo sapiens, Harmonizome dataset LINCS L1000 CMAP Signatures of Differentially Expressed Genes for Small Molecules

Set type: small molecule perturbation
Association: gene-small molecule associations by differential expression of gene following small molecule perturbation
Measurement: gene expression by L1000 assay

Increased expression (202):
1060P11.3, ABAT, ABCA1, ABCC3, ABCG1, ABHD4, ACKR3, ACTA2, ADIRF, AMACR, ANKRD36B, AREG, ATF3, ATP6AP1, BASP1, BDKRB2, BHLHE41, BIK, BIRC3, BNIP3L, BTG1, BTG2, C1R, C1RL, CALCOCO1,
CAPN1, CCNG2, CD55, CD59, CD9, CDKN1A, CEACAM5, CFB, CFLAR, CLDN1, CLU, COL4A5, CRIP1, CTSB, CTSS, CXADR, DACH1, DDB2, DDX3Y, DEFB1, DKK3, DNAJB2, DNAJC6, DRAM1, DSP,
EFNA1, EHD3, EPHA3, EPS8L2, F13A1, FABP4, FADS3, FAS, FBLN1, FDXR, FEZ1, FN1, FOLR1, FOSL2, FTH1, GAA, GABARAPL1, GADD45A, GAS6, GDF15, GJA1, GOLGA8A, GOLGA8B, GRN, GSN,
GUSBP3, H1-2, H2AC6, H2BC12, H2BC5, HLA-B, HLA-C, HLA-E, HLA-G, HSPB8, ICAM1, IDS, IDUA, IER5, IFI27, IFI6, IFIH1, IFITM1, IGFBP3, IGFBP7, IL1B, INSIG2, IRF6, IRF9, ISCU,
ISG15, ITGAV, ITGB4, JAG1, KLF4, KRT14, KRT19, KRT23, KRT6A, KYNU, LAMB3, LAMC2, LEPROT, LMO3, LOC100272216, LRPAP1, LTBP1, LY75, MAF, MAFF, MIR22HG, MME, MTSS1, MUC1, NCF2,
NMRK1, NR1D2, NR3C1, NR4A2, NRIP1, OPTN, P4HTM, PBXIP1, PERP, PHLDA3, PI3, PIK3IP1, PINK1, PLD3, PLEK, PNRC1, PPL, PRAF2, PSAP, PTGES, PTN, RABAC1, RARRES1, RB1CC1, RBKS,
RETREG2, RPS27L, RPS4Y1, S100A4, SAT1, SCGB1A1, SDC4, SEL1L3, SERINC1, SESN1, SFN, SH3BGRL, SIK1, SLC12A2, SLC14A1, SLC1A1, SLC2A3, SLC67A1, SLCO3A1, SOD2, SOX9, SPATA20, SPG11, SPINT1, SPOCK1,
STAT1, STOM, STXBP2, SULF1, SYBU, TAP1, TBX3, TCIM, TENT5A, TIGAR, TM2D1, TMEM45A, TMEM59, TNFAIP2, TNFRSF10B, TNIP1, TNS3, TOB1, TP53I3, TP53TG1, TRIM22, TRIM29, VNN1, WDR45, YPEL5,
ZMAT3, ZNF91

Decreased expression (200):
ABCC4, ACSL1, ANP32B, ANP32E, APOBEC3B, ASF1B, ASPM, ATAD2, AURKA, AURKB, BIRC5, BLMH, BRCA1, BUB1, C1QBP, CCNA2, CCNB1, CCNB2, CCNF, CDC20, CDC25A, CDC45, CDC6, CDCA3, CDCA4,
CDCA8, CDK1, CDK4, CDKN3, CDT1, CENPA, CENPE, CENPF, CENPN, CENPU, CEP55, CHEK2, CKS1B, CKS2, COTL1, CRTAP, CSE1L, CXCL14, DBF4, DDAH1, DEPDC1, DHFR, DLGAP5, DNAJC9, DONSON,
DSCC1, DTL, DUT, ECT2, EIF1AX, EIF4EBP1, EIF5A, ELAVL1, EMX2, ESPL1, EXO1, EZH2, FANCI, FBL, FBXO5, FEN1, FOXM1, FXYD2, GAL, GCH1, GINS1, GINS2, GPD1L, GPHN, GTSE1,
H2AX, HAT1, HJURP, HMGB2, HMMR, HOXC6, KIF11, KIF14, KIF15, KIF18B, KIF20A, KIF23, KIF4A, KIFC1, KPNA2, LAMP5, LBR, LDHB, LEF1, LMNB1, LMNB2, LSM5, LSM6, LTF, MAD2L1,
MAMLD1, MCAM, MCM10, MCM2, MCM3, MCM4, MCM6, MCM7, MELK, MGP, MIS18A, MKI67, MYBL2, NCAPG, NCAPG2, NCAPH, NDC80, NEIL3, NEK2, NETO2, NFIB, NPM1, NPM3, NPY, NR2F2,
NUSAP1, OIP5, OLFM4, ORC6, PA2G4, PAICS, PARP2, PBK, PCBD1, PCLAF, PDLIM3, PDZRN3, PFAS, PHGDH, PIMREG, PLK1, POLD2, POLE2, POLR3K, PRC1, PRIM1, PSAT1, PSPH, PTTG1, RACGAP1,
RANBP1, RFC2, RFC3, RFC4, RFC5, RHOBTB3, RNASEH2A, RPS11, RRM1, RRM2, SAP30, SFRP1, SHCBP1, SHMT2, SKP2, SLC29A1, SMC1A, SMC4, SNRPA, SNRPD1, SPAG5, SPARC, SPC25, SPDL1, SPON1,
SRM, STEAP1, STMN1, SUV39H1, TACC3, TFDP1, TIMELESS, TIPIN, TK1, TMEM97, TMPO, TOP2A, TPX2, TRIP13, TRMT5, TROAP, TTK, TUBB, TYMS, UBE2C, UBE2S, VRK1, YKT6, ZDHHC6, ZWINT
